# Increased resistance to ferroptosis inducing chemical in OVCAR-8, 1S,3R-RSL3 2 µM

Organism: Homo sapiens
Source: BioGRID ORCS
Library: Human Activity-optimized genome-wide library (CRISPRn, knockout, Cas9)
Format: Pool, positive selection
Genes scored: 232
Analysis: Kolmogorov-Smirnov
Study: Zou Y (2020), PMID 32939090

KO of the hit gene increases resistance to ferroptosis inducing RSL3

Hits (232):
KEAP1, MLLT1, TTPA, ACSL4, AEBP2, GPAT4, PEX12, CHP1, TCEA1, PMAIP1, AGPAT3, AXL, PEX10, MMD, FAR1, PEX3, SLC12A3, PEX2, SELENOI, CDCA3, CSRNP2, IL26, GRIA3, ABCD3, DCAF7,
LPCAT3, PHF21A, TIGAR, SMAD7, PEX16, RBM20, KCNJ5, ARHGEF37, CCR6, MSI1, TSPAN4, APLNR, CASP2, CTPS2, TEX261, POM121L12, PI15, USP20, FOXO3, CDK2AP1, LGR4, ZNF787, LYRM1, KAT7, BRPF1,
LCE2C, ELOA, RDH11, DNAJC1, EEF1AKMT3, HMGB3, STARD6, GPR83, YIPF6, ARL6, HOXB3, BRI3BP, LIMA1, SSH1, AGPS, ARID5B, PDE8B, NAA80, KPNA1, PEX6, HEXD, RECK, INTS2, SECISBP2, IDH1,
IQCK, CYP4F8, ATP10B, PRKD1, PHF14, AGO3, SLC11A2, TMEM164, SBNO2, OSBPL9, GGTLC1, SNTN, LUC7L2, METTL2A, BBOX1, ZNF320, REXO1, SYT3, ERI2, THEM5, OFD1, FOXA1, CSGALNACT1, PEX19, RIPK3,
CD34, RNF146, TNRC18, PIGO, EDIL3, CHST11, TTC7A, KANSL1, IL36R, CFH, F10, VSTM4, AMN, XDH, ENTREP3, CELA1, SPDYE6, PSORS1C1, RRM2B, CNTNAP2, TIMM9, MATN1, GPR160, RSPRY1, RSL24D1,
RNF215, UBD, APLP2, CDCA7L, N4BP2, KCTD21, INKA2, MTX2, BABAM2, PEX14, DSE, ASMTL, MAF, DENND10, TYSND1, PLXNA4, ANXA8L1, SULT1A1, NKX2-1, KCNJ13, TXNRD1, TSPAN17, TXNRD3, PEX13, TMEM45A,
BBIP1, ZIK1, AHR, HSP90B1, MS4A5, DHX34, BAK1, ADRB2, TLR3, NAT9, TTC33, TIPIN, ABHD14B, ACOX3, ABCA7, AKAP6, TRIM42, TPTE, DLGAP1, SLC17A6, CSMD2, GAS2, SMYD3, DNAJC19, TSPAN19,
MTCH1, DNAJC5, SEPTIN14, CCNB2, AMBRA1, VASH2, SMAD3, LIG3, ABCD4, NPPA, ZNF562, KIAA0319L, TRAF1, SHPK, PMF1-BGLAP, OPRPN, SNX22, KMT2A, PINX1, GRAMD4, PLEKHA3, RALGAPA1, DLG4, PCDHGB1, MARK2,
PCYT2, RNF7, CRTC3, CRIPT, RBM18, OXLD1, MST1R, AIMP1, PHACTR3, TGDS, H2BC21, SHLD2, CYP27C1, PTDSS2, CADPS, IFITM2, ELFN1, RCAN3, SELENOT, SPATA31C1, AKT1, RGS14, CFAP107, ARL6IP1, RASA1,
KRT23, PI4KB, GLYATL3, IRF2, TMPPE, SNX8, LORICRIN

Cells: OVCAR-8 (Ovarian Cancer Cell Line)
Setup: Drug Exposure, 12 Days, 1S,3R-RSL3 2 µM
Phenotype: response to chemicals
